Organism: Homo sapiens
Source: Enrichr library LINCS L1000 Chem Pert
Set type: genes differentially expressed after treatment with a drug or compound
Resource: https://clue.io/

Up-regulated or higher (41):
- ABAT (4-aminobutyrate aminotransferase)
- ABCA1 (ATP binding cassette subfamily A member 1)
- ABCC3 (ATP binding cassette subfamily C member 3)
- ABCD3 (ATP binding cassette subfamily D member 3)
- ALDOC (aldolase, fructose-bisphosphate C)
- AMZ2 (archaelysin family metallopeptidase 2)
- ANKRD12 (ankyrin repeat domain 12)
- ASIC2 (acid sensing ion channel subunit 2)
- ATP2B2 (ATPase plasma membrane Ca2+ transporting 2)
- ATXN10 (ataxin 10)
- BACE1 (beta-secretase 1)
- BAG4 (BAG cochaperone 4)
- BMAL1 (basic helix-loop-helix ARNT like 1)
- CASKIN2 (CASK interacting protein 2)
- CD3G (CD3 gamma subunit of T-cell receptor complex)
- CD4 (CD4 molecule)
- CD81 (CD81 molecule)
- CEP85 (centrosomal protein 85)
- CEP97 (centrosomal protein 97)
- CIB2 (calcium and integrin binding family member 2)
- CLN3 (CLN3 lysosomal/endosomal transmembrane protein, battenin)
- COL11A1 (collagen type XI alpha 1 chain)
- COMMD4 (COMM domain containing 4)
- COQ8A (coenzyme Q8A)
- EEF1D (eukaryotic translation elongation factor 1 delta)
- EP300 (EP300 lysine acetyltransferase)
- HACD3 (3-hydroxyacyl-CoA dehydratase 3)
- HLF (HLF transcription factor, PAR bZIP family member)
- HLTF (helicase like transcription factor)
- HNF4A (hepatocyte nuclear factor 4 alpha)
- IL6ST (interleukin 6 cytokine family signal transducer)
- KDM4C (lysine demethylase 4C)
- NFIB (nuclear factor I B)
- NUDT7 (nudix hydrolase 7)
- PRSS23 (serine protease 23)
- RASA1 (RAS p21 protein activator 1)
- SESN1 (sestrin 1)
- SKIC2 (SKI2 subunit of superkiller complex)
- SOX11 (SRY-box transcription factor 11)
- SPDL1 (spindle apparatus coiled-coil protein 1)
- TIMM9 (translocase of inner mitochondrial membrane 9)

Down-regulated or lower (63):
- AGXT (alanine--glyoxylate aminotransferase)
- ANK2 (ankyrin 2)
- ANXA7 (annexin A7)
- ARHGAP19 (Rho GTPase activating protein 19)
- ARHGAP22 (Rho GTPase activating protein 22)
- ARHGAP33 (Rho GTPase activating protein 33)
- BBIP1 (BBSome interacting protein 1)
- BIN1 (bridging integrator 1)
- CASP1 (caspase 1)
- CCDC15 (coiled-coil domain containing 15)
- CD55 (CD55 molecule (Cromer blood group))
- CD7 (CD7 molecule)
- CDK1 (cyclin dependent kinase 1)
- CHAC1 (ChaC glutathione specific gamma-glutamylcyclotransferase 1)
- CLEC7A (C-type lectin domain containing 7A)
- DDX31 (DEAD-box helicase 31)
- DICER1 (dicer 1, ribonuclease III)
- DNASE2 (deoxyribonuclease 2, lysosomal)
- EHD1 (EH domain containing 1)
- EIF5A (eukaryotic translation initiation factor 5A)
- FUBP1 (far upstream element binding protein 1)
- GJB3 (gap junction protein beta 3)
- GJD2 (gap junction protein delta 2)
- GOLGB1 (golgin B1)
- GRIN1 (glutamate ionotropic receptor NMDA type subunit 1)
- HBB (hemoglobin subunit beta)
- HSPG2 (heparan sulfate proteoglycan 2)
- HUNK (hormonally up-regulated Neu-associated kinase)
- HUS1 (HUS1 checkpoint clamp component)
- INF2 (inverted formin 2)
- ING1 (inhibitor of growth family member 1)
- IPO13 (importin 13)
- IPO7 (importin 7)
- JMJD7 (jumonji domain containing 7)
- KDM4B (lysine demethylase 4B)
- LAMA2 (laminin subunit alpha 2)
- LAMA4 (laminin subunit alpha 4)
- MTCL1 (microtubule crosslinking factor 1)
- NALF2 (NALCN channel auxiliary factor 2)
- NOX1 (NADPH oxidase 1)
- NPBWR2 (neuropeptides B and W receptor 2)
- NPHS1 (NPHS1 adhesion molecule, nephrin)
- PMP22 (peripheral myelin protein 22)
- PMPCA (peptidase, mitochondrial processing subunit alpha)
- RARB (retinoic acid receptor beta)
- RRN3 (RNA polymerase I transcription factor RRN3)
- SLC27A3 (solute carrier family 27 member 3)
- SMG7-AS1 (SMG7 antisense RNA 1)
- SRCAP (Snf2 related CREBBP activator protein)
- ST3GAL6 (ST3 beta-galactoside alpha-2,3-sialyltransferase 6)
- TCF21 (transcription factor 21)
- ZNF783 (zinc finger protein 783)
- ZNF787 (zinc finger protein 787)
- ZNF79 (zinc finger protein 79)
- ZNF821 (zinc finger protein 821)
- ZNHIT2 (zinc finger HIT-type containing 2)
- ZNHIT3 (zinc finger HIT-type containing 3)
- ZNHIT6 (zinc finger HIT-type containing 6)
- ZNRF4 (zinc and ring finger 4)
- ZPBP (zona pellucida binding protein)
- ZRSR2 (zinc finger CCCH-type, RNA binding motif and serine/arginine rich 2)
- ZSCAN12 (zinc finger and SCAN domain containing 12)
- ZYX (zyxin)

Gene list: CPC008 HEPG2 6H-2-(trifluoromethyl)-10h-phenothiazine-10.0
